Set: BE-38-UW72_10uM
Species: Homo sapiens
Database: Harmonizome dataset NIBR DRUG-seq U2OS MoA Box Gene Expression Profiles
Description: Dose=10uM (Novartis)
Set type: drug perturbation
Association: gene-drug perturbation associations by differential expression of gene following drug perturbation
Measurement: gene expression by RNA-seq

Increased expression (182):
GAPDH, RPS18, RPL28, CDC20, LGALS1, LSM7, OAZ1, NDUFA11, PPDPF, ATOX1, TIMP1, RPS15, UBC, BLVRB, PHPT1, RPS5, NDUFA13, RPL31, COX8A, SSR4, NDUFB10, RPL37A, S100A6, FAU, KRT17,
RPL15, RPLP2, NDUFA3, LMNA, HMGA1, RPL18A, APEH, NDUFV3, RPL18, SELENOW, NAA38, ROMO1, BUD31, TRAP1, SNRPD2, PSMB6, RABAC1, SCAND1, PSMB3, MANBAL, ECI1, ATP6V0B, ADRM1, COX6B1, C12orf57,
PTRHD1, YIF1A, MLF2, YDJC, PRRX2, TK1, EIF5AL1, GSTP1, SEC61A1, MRPL36, CSNK2B, S100A2, PRAF2, PLEC, HSPB1, ZNRD2, FAAP20, UQCR11, FTL, TPM2, RHOG, POLR2L, METRN, RNF145, NDUFS5,
UBE2R2, AP1S1, PCOLCE, PRMT1, MFAP2, HYAL2, MICOS13, PAFAH1B3, HSD17B10, CDC34, UCK2, CD81, NDUFA9, NDUFS7, IMPDH2, NF2, TIMM17B, C1QL1, BCAR1, ERGIC3, TMEM238, GSDMD, MRPL13, RBM38, TRABD,
NDUFB7, CIB1, DGCR6L, EMP3, TMEM160, CCND3, MYL9, SDC4, IFITM3, LYPLA2, SNX8, DPM3, SNRPA, GET3, MMP14, PPP1CA, VDAC2, SLC39A3, SNRPB, RPS7, S100A9, HGS, GNG5, KEAP1, CAVIN1,
POLR2E, REV3L, CYB5R3, SSNA1, UBA52, CORO1B, TAGLN2, MTBP, ASL, PRMT2, TNIP1, SMARCD2, GPC1, FOXJ2, TBPL1, WDR46, SENP1, BAX, BOK, MVP, ASAH1, PTMS, TMEM205, FBXW5, CALR,
PLPP2, BCAN, PRPF8, KRT18, PFN1, WDR3, NRBP1, DVL1, FLOT1, KRTCAP2, TMEM9, COX6A1, COX5B, SPDL1, TMEM134, PMEPA1, AP1M1, PTCD1, ABHD14B, ETFB, DHX37, DNAJB12, TMEM258, SLC25A6, TRAPPC2L,
IFI16, BCAT1, UBAC2, MTLN, RPS6KB2, FKBP8, PLOD3

Decreased expression (517):
DHRS2, NDUFAF8, RBM3, MRGBP, EEF1A1, HNRNPAB, RPL4, MBTPS1, CAPZA1, RPS4X, TPT1, RPL27A, RPL23, DDX5, TARDBP, C8orf58, LAMTOR5, PABPC4, ADI1, MTCH1, TPR, EIF1, ACTG1, CYCS, GNAS,
ERH, CDKN2D, SRP14, PCBP1, PGK1, C19orf73, MCM3, EIF3F, TELO2, COTL1, DCUN1D5, GINS2, HSBP1, COMMD7, NMT2, FTH1, ACO2, FSTL1, NME1-NME2, RPL3, VMA22, SS18L1, PRDX3, RPS12, TMEM50B,
TPM1, RPL12, CLPTM1L, RPS20, HACD3, RSL24D1, BEX2, RAN, PEBP1, FUNDC2, RHPN2, LRRC37B, PFN2, MRFAP1, BRD1, CDK4, PPIF, UQCRH, SRPK2, SRSF3, BTN3A3, ILF2, PRPF38A, SPA17, NACA,
NDUFS2, DGUOK, FEN1, PTGFRN, MED14, SPRYD4, CIAO2A, RPS27A, SNRPC, TGFB2, RPS17, CDK2AP1, CCNY, RPL29, HNRNPD, CASC3, POTEF, TOMM34, RPL7A, RPL26L1, DDX54, RPL30, DHX9, EIF5, OTULIN,
GNL3, RPL9, RPL34, COPA, RPS8, FHL2, SF3B1, ATP6V0C, SF1, PLIN2, HNRNPR, ARPC2, LSM5, LYPD1, DYNLL1, MRRF, DHX57, GTF2E2, ITGAE, DNMT1, CMSS1, CTNNA1, NUP62, COX7A2, PRIM2,
SNX5, TSPAN3, CFDP1, FJX1, SELENOH, NCBP2AS2, SRSF2, S100A10, POLR1A, FAM32A, NBEAL1, PIGH, BYSL, WASHC2A, PTS, GPATCH8, PRAME, HNRNPA2B1, PSMD8, RPL37, NPM1, RPL23A, RAB32, SIVA1, EEF1D,
CASK, ZCCHC17, COMMD3, EXOSC2, NFKBIA, FBN2, XRCC6, MDFIC, SEC13, HERPUD1, RPS28, CHCHD2, TRNT1, RPS13, HINT1, CDK14, TPGS2, FBL, PSMB1, CHAF1B, RPL17-C18orf32, EIF3B, TMA7, EIPR1, RRS1,
PFDN1, EBNA1BP2, EXOC5, CCT2, TNIP2, DCUN1D4, SPPL2A, SEC31A, PLCE1, PTMA, BTN3A2, CERS6, MRPL43, C8orf88, PEPD, CCNQ, FBH1, APOBEC3B, KAT5, UBAP2L, SEPTIN6, SRSF9, MKRN1, DNAJB6, ZFYVE26,
SSBP2, JTB, TFG, ATP5PF, SLBP, MAGEA4, AKR7A2, DBI, MAGED1, RHOBTB3, USP21, CHCHD1, ARPC1A, TIMM22, TUBB6, COA4, EIF4A2, MYH10, COX6C, MAST2, USP32, MAGEA3, CACYBP, ARMC10, KIF3C,
DNAJC30, JPT2, RBMX2, SELENOT, PIP5KL1, EMC6, MRPL15, ALDH9A1, TMED3, UBA2, GTF2A2, PNISR, ZWINT, HDAC2, ARL8B, MFF, KTN1, EZHIP, MELK, NFATC3, NPC2, THYN1, RFTN1, VPS72, KCTD5,
DCTPP1, DSN1, OXSR1, CCDC50, KLF3, MYL12A, PPP4R1, CCT6A, NSMCE3, NMRK1, PBX1, CALD1, TAF7, PSMC5, RPS27L, GJD3, RPS11, AGFG1, COPS2, WBP11, C17orf58, LUC7L3, RPL19, EEF1B2, RPS23,
SEC14L2, ORC4, UTP14A, GUF1, TMEM97, TRIP13, KDM1A, MUSK, XAGE1A, TMED10, PHF20, CTR9, RPRD1B, KIF4A, MTUS1, CSTF3, PTPMT1, ACTN1, PEX13, RPL35, UNG, TTL, RNF11, GHITM, ATP5PO,
LAYN, OTUD5, TCF7L1, TIMM8A, ZBTB25, SIRAL1, MRPS6, PTPN23, BAG5, BIRC6, LAPTM4B, CENPS-CORT, EIF4G2, CHSY1, RPL27, CALM2, PDIA6, ZSWIM7, FAM162A, NDN, B4GALT7, RPL14, CTSB, BMP1, SLC2A3,
SIRT7, ARF6, UBE2E3, CXADR, SWI5, HNRNPA1, ID1, TMEM14B, PTPN9, TRIR, RNF7, VEZF1, BLOC1S2, SMTN, OCIAD1, UBR5, PGM1, C12orf75, ARRB2, SH3BGRL, KIAA0232, CDIPT, RABGAP1, EP400, TRIAP1,
PDCD6IP, SRSF7, MAGEA12, MEAF6, ANAPC1, PDCD5, C15orf61, HINT2, CAV2, TIMM8B, PURB, PUS1, HDHD5, PON2, DNAJC5, MAGEF1, ZFP41, FKBP3, NRBF2, COA6, DCD, SLIRP, SDR39U1, UBAP1, FYRD1,
HAX1, GYS1, EIF2B2, LETMD1, KNOP1, MYBBP1A, TMEM242, USP9X, SMYD2, RPL6, FAM241A, TMED9, EFNB3, RABGGTB, MLLT1, PI4K2A, AKR1B1, AP1B1, TAF9, CRELD2, TLK2, SAMD4B, TBC1D13, CREB3L1, PGM3,
MRPS2, ELAVL1, MRPS7, SPNS1, RHOQ, CNOT7, EIF4ENIF1, MPLKIP, PUF60, RTRAF, TOMM7, SUMO2, RNF166, MYO1B, RRAS2, TRIP12, WIPF2, STK17A, AP4E1, PCLAF, SFPQ, SDR42E1, CDKN1B, ARL4D, TMED5,
HMGB2, KMT2E, EEF1E1, EXO5, ZC3H14, PRR5L, CMPK1, GOLT1A, ANAPC7, ATP6V1G1, PPCDC, SUPT7L, RNF38, RPL13A, CCDC43, CDC45, SFTPA2, NBPF1, SAV1, MYCBP2, LSM1, SND1, SSBP1, ARL6IP1, PLEKHG4,
CWC25, AP1S2, SEPTIN2, ATP9B, MAPK1IP1L, COPS9, AP1G1, HEBP1, TCF20, HSCB, PJA1, DDX42, PSAT1, CKAP5, TP53, ELOVL5, MPC2, PSIP1, U2AF2, RPS10, RBMS3, TYMS, PSTPIP2, PSMG2, CAB39,
RAVER1, DAND5, SUPT6H, KRIT1, PRKCA, PLAC8, ILDR2, OBSCN, AUTS2, MAGEA1, PEX26, E2F7, TPM4, PAFAH1B1, MUL1, RILPL2, PCLO, FAN1, TULP4, LDHB, TMEM106C, ZDHHC7, PITHD1, TTC9C, NUDT16L1,
PPIL3, MRE11, RXYLT1, PHGDH, NLRP2B, PINK1, RNASE3, YWHAH, C1orf122, CCDC86, COBL, FBXO7, WASHC5, ADCK1, LYPD6, ALG2, SNX12
